# CA-25-LR28_10uM

Organism: Homo sapiens
Source: Harmonizome dataset NIBR DRUG-seq U2OS MoA Box Gene Expression Profiles
Set type: drug perturbation
Association: gene-drug perturbation associations by differential expression of gene following drug perturbation
Measurement: gene expression by RNA-seq

Dose=10uM, Ramipril, Angiotensin-I Converting Enzyme (ACE) Inhibitors targeting ACE (Novartis, 5362129)

Increased expression (239):
MMP9, ATP6V0B, HRNR, TIMP1, TGM2, KISS1, PSMD2, FKBP1A, TNIP1, SIGLEC15, IL1A, CD59, HMGA1, SSR3, FOXD1, SAA2, SCG5, ID3, IL32, PLAUR, PFN1, LAMC2, CTSB, NFKBIA, SPHK1,
TM4SF1, LINC02762, ESM1, MYL6, RHOC, SERPINA1, BIK, SQSTM1, ROBO4, RNASEK, MYEOV, ITGB5, SOD2, CCL3, SELENOM, RANGAP1, MVP, MMP1, TMEM205, EIF4EBP1, SMAGP, GSTO1, TRAP1, ITGA2, ETV4,
DDX41, CSF2, ALPL, ATP5MC1, IL4I1, HDAC5, CTSS, SRMS, ITPA, SNU13, EIF3C, PRR9, MT2A, ARHGAP22, SAA2-SAA4, RELB, SCAMP3, SLC25A37, BOP1, NLRP3, CIB1, CLTB, PPP1R18, ARPC1B, NEDD4L,
PLEC, ATP5F1B, MAP2K3, TMEM147, CD44, PPP1R14B, TRAF1, IPO4, MFSD2B, ANTXR2, EFHD2, CXCL8, SYTL3, KCNMA1, SH3BGRL3, FOSL1, PLAU, CD82, FXYD5, CSNK1E, HGS, GUK1, ABHD14B, TSPAN4, VPS25,
MYDGF, IL1B, KLRC3, NFKBIE, MYH16, TSPO, AUP1, TIE1, HLA-B, RFTN1, UPP1, MT1H, ETNK2, MMP3, PLK3, IER3, PDZK1IP1, PPIF, WWC1, PPP1R15A, TMEM158, ENG, EEF1AKMT4, G0S2, PTPRR,
PI3, MGAT5, ZBED2, CYP1A1, HLA-E, IFITM2, CYB5R2, A2M, SLAMF9, SPNS1, CASP4, SPRR2D, TMEM52B, LPXN, LSM2, CD68, FMNL1, IRAK2, IL24, SEMA7A, FGF5, TOMM34, GRAMD1B, HLA-A, GPR176,
GDPD5, NOP10, GMFG, SEC61A1, SHC1, LRP10, NPC2, OSBP2, PDE4DIP, HDAC9, SRPX, OPTN, BIRC3, COLQ, UBA52, CTPS1, FN1, SPRR2A, RCSD1, ADGRE1, SH2D5, C8orf33, IFITM3, OAF, ABHD14A-ACY1,
LETM2, HHIP, VSTM1, PHC2, MRPS34, MDH2, MAX, DRC4, RELT, MAPKAPK3, NME1, DNMBP, CAPN2, LAMB3, AMPD2, WDR45, CLEC11A, GALNT18, RHBDF2, IKBKE, FAU, TMEM132A, AGTRAP, COL13A1, FARSA,
LTB, SDC4, ZNHIT1, MAFF, MAPK12, SLTM, ISG20, VEGFC, RNF40, SHISA5, ABHD2, FKBP1C, STOML2, CD274, EGFR, BDKRB1, NPM3, GNG11, CCL4, AOX1, CLMB, AMDHD2, RRP9, AREG, INSC,
TPST1, TSPAN5, PDLIM4, SEC14L2, UFD1, COL22A1, DUS1L, SLC52A2, PSMG3, B2M, OLAH, EIF5, CCDC69, MGLL

Decreased expression (301):
TMSB4X, TPM1, KRT17, CRYAB, KRT80, CLPTM1L, MDK, CPA4, PCLO, DHRS2, CLU, HSPB1, TAGLN, SSC4D, S100A10, MAGED1, HAPLN1, CXCL14, TMEM37, GNAS, HCFC1R1, TNNI3, PDLIM1, MYL9, MARCKSL1,
MMP24, DNAJB2, SOX4, GLIS2, CLDN4, GADD45B, SELENOW, COL16A1, MN1, FSTL1, FLOT1, ASS1, CRABP2, DYSF, KANK2, FOXS1, LOXL4, TRIM16, COL1A1, METRNL, LMCD1, SLC12A7, RHOBTB3, ACKR3, GSTM4,
C1orf198, RAB11FIP4, GLS2, CALB2, KRT75, EDN2, AP1M2, PAFAH1B3, BMP4, FXYD6-FXYD2, SPARC, GSN, CNN1, EEF1A1, TXNRD2, TUBB2B, NPPB, ALOX5, CALM3, KRT14, REXO2, SMPDL3B, FOLR2, DDAH2, FOXO6,
C19orf33, PDLIM2, ATRX, TINAGL1, RAB7B, PFDN1, LAMA5, PCLAF, TNNT2, GXYLT2, KRT8, RPS28, PTOV1, PDXK, NUPR1, DAAM2, EDIL3, ACAA1, SESN3, STMN1, RNF187, HOXC11, MAGEA8, HR, CAVIN1,
ATF7IP, RPL12, PRAME, MAB21L4, RPL13A, ECH1, HNRNPA2B1, SMIM29, TNNT1, LOXL1, OLFML3, TMEM200C, HSP90B1, NME4, TCP11L1, GPC4, ID2, RNF5, HRCT1, ENAH, SERPINH1, WNT11, MOB3B, APLP1, ADGRG1,
TMEM131L, TEAD2, GPX4, SMAD6, TK1, COL5A1, FTL, SH3D19, DUT, SH3BP4, TUBB2A, DNAJC1, NOTCH3, SNAPC1, USP22, BIRC7, JPH3, GLIPR2, MAP1B, SEMA3B, MGST3, PROC, KLHL29, MFAP2, ANAPC11,
SHOC1, FAM47E-STBD1, ATF4, RPS26, PHGDH, GPNMB, NMU, NXN, RBFOX2, CPA5, TP53INP1, RGMA, HSD17B8, SDC2, EPHB6, FBXO2, TMA7, KCNMB4, DSTYK, ZXDB, TUBB4B, MPC2, AMPH, CREB3L1, DKK3,
PDZD4, S100A6, PSRC1, GALNT17, PMEPA1, GINS2, RAB26, EIF4H, FADS2, ERV3-1, PYGL, TGFBI, SELENOH, TPT1, MINDY4, DAND5, SMOX, KRT81, FSCN1, PODNL1, UCP2, KREMEN2, MEA1, PLCXD1, FLOT2,
SUMO2, RHOB, SYT12, SRSF11, RPL3, LARP6, SLC66A3, SMARCD3, DOK7, MCC, NAXE, SCD, NAA38, KRT10, HSPB8, CBX1, ALDH3B1, TSLIG2, ABLIM1, TUB, FBXL15, BACH2, TUBB, ZNF821, C1QTNF12,
MAGED2, HNRNPD, CCDC97, SERPINE1, C11orf71, NDRG2, L1CAM, ITGAE, SYNPO, C1orf53, FKBP1B, KCNH2, ZKSCAN2, CNPY4, CLIC3, AKIP1, WNT6, GCNT1, DTYMK, ALKBH7, CYTH3, TFDP1, HSPB2, FKBP9, LMNB2,
RTKN, ERG28, TP53I11, KANK1, CGB3, TUFT1, MXI1, PTPN3, TUBA4A, CACNA1H, KBTBD4, RHBDL3, GORASP2, TARDBP, C1QL1, DOCK1, CORT, SDR39U1, KLHL4, E2F1, CCDC106, PDLIM7, IGFBP5, CARHSP1, GSTZ1,
SHC2, SEPTIN3, YTHDC1, RIPOR2, CENPP, NUDT9, CBX2, IMPA2, TAGLN2, ZNF404, NENF, MAGED4B, CDKN3, RPS19, STRA6, LCTL, RPS14, FZD4, PPP1CB, C1QTNF2, MAPRE2, FAM241B, OTUD4, PPARA, DCBLD1,
SOCS1

Link: https://pubchem.ncbi.nlm.nih.gov/compound/5362129
